Fgfr1 activemutant mouse GSE3260 sample 1850
Mus musculus, Enrichr library Gene Perturbations from GEO

Study: GSE3260
Set type: genes differentially expressed after knockdown, knockout, mutation or overexpression of the named gene
Resource: http://www.ncbi.nlm.nih.gov/geo/

Up-regulated or higher (263):
Abhd5, Acaa2, Acads, Aco2, Acsl5, Actb, Actr3, Adissp, Ahcyl1, Akt1, Aldh2, Amd2, Angptl2, Anxa2, Anxa3, Anxa6, Ap2m1, Apod, Apoe, Arfgap2, Arhgdia, Arpc2, Arpc3, Atf5, Atp6v0b,
Atp6v0c, Atp6v1e1, BC094435, Bcat2, Bcl2l13, Bscl2, Bsg, C1qa, C1qb, C1qc, C1qtnf12, Calm2, Capn1, Capza1, Ccl8, Ccl9, Cd53, Cd74, Cdc42, Cfl1, Clic1, Clta, Cog6, Col1a1, Col3a1,
Col5a2, Col6a3, Comt, Coq9, Cox5b, Cox6c, Cox7a1, Cox7c, Cpt2, Csn1s1, Csn1s2a, Csn2, Csn3, Ctsd, Ctss, Ctsz, Cyc1, Dbi, Ddhd2, Dlst, Dscaml1, Dusp6, Dynll2, Echs1, Eci1,
Eef1a1, Egr2, Ehmt2, Eif3c, Eif3k, Elovl5, Elovl6, Erh, Errfi1, Fabp3, Fcgr1, Fdps, Fdx1, Folr2, Fscn1, Fth1, G0s2, G6pdx, Gabarap, Gapdh, Gars1, Gas6, Gbp2, Get3, GM19286,
GM20253, Gm6570, Gng12, Gpd1, Gpd2, Grn, Gsn, Gstp1, H2-D1, H2-K1, H2-K2, H2-T11-ps, H2ac6, Hadhb, Hba-a1, Hint1, Hsd17b12, Hsp90aa1, Hspa5, Hspa9, Hspe1, Idi1, Ier3, Ifi202b, Ifi211,
Ifi30, Ifit1, Ifit3, Igfbp6, Igkv6-23, Iigp1, Irf4, Irf7, Irgm2, Isca2, Bri3, Jund, Kcnn4, Krt18, Krt19, Krt8, Laptm4a, Laptm5, Ldha, Lgals3bp, Lgals9, Lmna, LOC100048884, Lrg1, Lrp10,
Lum, Ly6a, Ly6c1, Lyz2, Marcksl1, Mark2, Mdh2, Mlf2, Mmut, Morf4l1, Mrap, Mrpl30, Mrpl4, Mrps17, Mt1, Mt2, Myh9, Ndufa11, Ndufa3, Ndufa8, Ndufa9, Ndufab1, Ndufb6, Ndufb8, Ndufv2,
Nfib, Nfix, Nhp2, Nucleolin, Oaz1-ps, Ogdh, Ogn, Oxct1, Park7, Pcbp1, Pcna, Pcolce, Pdhb, Pdia3, Per1, Pfkl, Pgd, Pgk1, Pgls, Phyh, Pkm, Plac8, Plin2, Pmm1, Pnp,
Polr2f, Pomp, Ppp4c, Prdx3, Prpf8, Prps1, Psma4, Psma6, Psmb2, Psmb8, Psmc6, Psmd3, Ptpn1, Rab24, Ran, Rhoa, Rpl23a, Rpn1, Rps10, Rps23, Rps6, S100a6, Sdhb, Sec13, Sec61a1,
Septin9, Serinc3, Serpinf1, Serpinh1, Spp1, Sgta, Skp1, Slc25a1, Slc25a17, Slc2a4, Slc39a7, Slpi, Snx6, Sprr2a1, Ssr3, Suclg1, Tapbp, Me1, Tgtp1, Thbs2, Timp1, Tkt, Tmed9, Tmem14c, Tmem176a,
Tpi1, Tpm4, Tuba1c, Tubb5, Uba1, Ucp1, Uqcrb, Vapa, Vps26a, Wfdc18, Xbp1, Ybx1, Ywhaz

Down-regulated or lower (337):
Cavin1, Rragc, Cox7a2, Ppp2cb, Itih5, Lamp2, Uqcr11, Mfge8, Mrpl18, Steep1, Ndufa7, Atp1b3, Anxa5, Art3, Stt3b, Rps28, Rpl36, Tmem250, Fkbp9, Fndc1, Cpne3, Cisd1, Anapc5, Atp5f1e, Txndc5,
Arxes2, Mup3, Mrps21, Cyb5a, Slmap, Gstk1, Mycbp2, Tsc22d1, Sptbn1, Atp5pf, H2az1, Cebpa, Cs, Marchf6, Plin4, Rnf181, Adipor2, Sun2, Rpl21, Pgm2, Tnpo1, Dpt, Tprg1l, Bmi1, Cd59a,
Pgrmc1, Ormdl3, Psma3, Etfb, Ptpa, Ogt, Crip1, Ubr4, Myl1, Nr1h3, Uqcr10, Selenof, Sar1a, Pnpla2, Ewsr1, Nek7, Mpc2, Nnat, Spg21, Cpt1a, Cct4, Pdcd4, Dap3, Mgst3, Rps27rt,
Cib2, Peg3, Hbb-b2, Esyt1, Atp6v0e2, Psmb1, Ndufs6, Isoc1, Rps11, S100a11, Rnasek, Hif1a, Cmbl, Timm13, Postn, Cox7b, Col5a1, Csnk1g2, Rmnd5a, Psmd1, Btn1a1, Rpl22l1, Vkorc1, Ywhag, Mapk6,
Gas5, Rarres2, Id3, Smoc1, Ndrg2, Srsf11, Col4a1, Adrb3, Snrpd2, C3, Gabarapl1, Taf9-ps, Pcbp2, Csad, Cd164, Prkar1a, Dpep1, Prxl2a, Atp5f1c, Ift88, Rflnb, Slc25a4, Retn, Pepd, Sh3bgrl,
Dock9, Hsd17b11, Psmd11, Acsl1, Rtraf, Hmgcs1, Rps17, Eif4ebp1, Itgb1, Slc25a20, Ube2l3, Emp1, Pdk4, Cavin3, S100a13, Mprip, Mbnl1, Degs1, Copb2, Chd4, Slc12a2, Cript, GM19491, Rab2a, Ccnl2,
Acadm, Gm14326, Ndfip1, Clmb, Cox6a1, Zwint, Itm2c, Sod1, Prnp, Rhob, Naca, Ginm1, Add1, Gm10221, Iars2, H2bc4, Col4a2, Tpgs2, Hsp90ab1, Pdgfra, Polr2m, Dstn, Zranb2, Enpp2, Nnmt,
Wbp1, Hibadh, Oat, Lpl, Rps19, Rpl19, Ddx17, Bnip3l, Mfap5, Zmynd11, Hadh, Pkp4, Ces1d, Ndufa5, Nedd4, Tmem43, Cd151, Sdhaf1, Srp14, H3c14, Hdhd2, Asns, Atp5po, Ctsl, Sncg,
Cpsf3, Ube2r2, Nfe2l2, Glud1, Zfand6, Tmem70, Rasd1, Ndufc1, Srsf2, Vps54, Tmod3, Tmem134, Pxmp2, Rbp4, Smpdl3a, Nomo1, Higd2a, Vps29, Tmem119, Aplp2, Mrpl27, Rps15a, Gnai1, Glrx3, Scd1,
Tmem50b, Hsph1, Mylk, Cfap68, Ptms, Ech1, Csde1, Fyttd1, Wfdc21, Fcgbp, Qdpr, Gpx4, Kat2b, Fmr1, Nop10, Gorasp2, Paip2, Cd1d1, Chchd3, Ybx3, Lep, Rpl27a, Ppp2r5a, Aldh1a7, Polr2l,
Hsdl2, GM19558, Pcyox1, Atxn10, Aoc3, Chchd10, Rps26, Ndufv1, Hdlbp, Svil, Hp, Ubl3, Rxrb, Slc1a5, Nfkb1, Sidt2, Rab9, Fdft1, Stmp1, Lmo4, H2-L, Fbn1, Reep5, Gng5, B3galt2,
Txndc17, Cd1d2, Rabac1, Cnbp, Ubl5, App, Lpp, Wdr77, Eif4a2, Sft2d1, Ptp4a2, Rps27a, Unc50, Lpin1, Pnrc2, Sypl1, Tmem205, Cyp2e1, Fnta, Itgav, Ivns1abp, Cops9, Rpn2, Dhrs7b, Gsk3a,
Rbbp7, Hmgn1, Etfdh, Adipoq, Akirin2, Ugt1a10, Hbb-b1, Dync1h1, Abca1, Lgals1, Enpep, Fabp4, Amy1, Fmo1, Nisch, Acta2, Rpl34, Gnas, Cycs, Ddt, Ifi27l2a, Col6a1, Hint2, Dpm3, Rhoq,
Rpl37a, Rab7, Ptp4a1, Ypel3, Mid1ip1, Sfxn1, Tmprss2, Asnsd1, Ephx2, Gstm1, Gm10709, Igsf10
